Organism: Homo sapiens
Source: Enrichr library LINCS L1000 Chem Pert Consensus Sigs
Set type: genes differentially expressed after treatment with a drug or compound
Resource: https://maayanlab.cloud/sigcom-lincs/#/Download

Up-regulated or higher (244):
TYMS, EVI2A, MCOLN1, HEY1, PCNA, AP1S2, FKBP5, CXCL12, LRRC17, CITED2, GPRC5B, LOXL2, TGFBI, MNDA, MAFB, P3H2, CLU, TCF4, SCAND1, TPPP3, SAP30, SH3BP4, NTRK2, BTBD3, CPVL,
HMGCS2, MYL1, HOXB2, CCL19, ARMCX1, PKIA, CLC, HLA-DQB1, EXPH5, TNNC2, ALCAM, CREB1, SERPINE2, CTBP2, CST6, HTRA1, ADGRL4, CLIC5, CYB5A, SOX9, CD200, SCARB2, GALNT6, FGL2, FGF13,
PLN, NR2F1, RAPGEF5, CLEC3B, PCLAF, MYOF, COBL, MTUS1, GNB2, GAS7, SCYL3, EMP3, PRG2, C7, HMGN3, PIP, DLC1, SLC37A4, PPP2CB, KIF20A, CYBRD1, ATP8A1, SNRPB, CNN3, G0S2,
SLC38A1, SOCS2, KMO, MYH2, CHN2, CLDN8, BBOX1, FCER1A, RFTN1, TFPI2, EGR1, WLS, ENPEP, S100A9, ZNF652, MYOT, UGT2B28, DCLK1, TIMM22, DOCK9, LRP2, RGL1, ACADL, ECHDC3, GATM,
DYSF, SRD5A1, LIMCH1, CSTA, PAX6, PCLO, CYFIP2, LOX, ABCA8, LMO2, AQP3, PRR11, GPR37, ZFPM2, FPR1, PDLIM3, MARCKS, HLA-DQB2, PCDH9, TSPAN8, TNIK, TPD52L1, ADGRF5, CSF2RB, EGF,
KAZN, MYL2, ZNF160, F2RL1, RHOBTB3, CTSG, SCGB2A2, CILP, SOX11, DIP2A, ELANE, KLHL41, DNAJA3, NUSAP1, DEFA4, LGALS2, RTN1, MB, ALDH1A1, PMP22, PEG10, NRGN, KCNJ2, LYZ, FAM50B,
ASPA, S100A8, ZWINT, DAB2, ARHGAP29, NUAK1, APOLD1, GIMAP6, SERHL2, EMCN, CXCL9, MGAM, FSTL1, SLC16A6, SLC31A2, MOK, GNAI1, LY96, NR3C1, MBP, RGS5, SGCE, MAP7, SMPDL3A, CEACAM8,
AHR, ACSL1, TLR4, ZNF721, DMXL2, GNG11, PDP1, FBXW12, MAF, TMSB15A, TTN, NMU, PLK2, PLXNC1, GUCY1A1, PPL, MGAT2, SYNE2, PLEKHM1, CCL21, SSBP2, PDGFD, IQCK, CCP110, FRZB,
CAMP, ATP8B1, CAPN3, SLC1A1, CRISP3, LSM5, ANK2, ARPP19, UCP2, DOCK4, BCAR3, C5AR1, PDLIM2, DPYSL2, PHTF2, GSTA1, MYBPC1, NPY, LTF, BASP1, RAB5IF, RCAN2, NR2F2, DKK1, PXMP4,
RBFOX1, FMO1, CXCL14, CA2, SCGB1D2, RPS6KA5, SGK1, CD36, CD55, OXA1L, GAMT, HOXC6, FEZ2, LPAR1, RRAGD, ALOX5, COL6A3, PTGS2, KLF9

Down-regulated or lower (248):
A2M ABCG2 ADCY3 AGR2 AHSP AK4 AKAP7 AKR1B10 ALAS2 ALDH1A2 ALDH5A1 ALDOC AMIGO2 APLP2 APOB APOC2 APOE AREG ARG2 ASS1 ATF4 ATP2B4 BCL3 BHLHE41 BNIP3
BPGM BRD2 BST2 C2CD2 C3 CA9 CARD10 CARMIL1 CCL20 CD9 CDH1 CDH3 CEBPA CES1 CHST11 CNN1 COL6A2 COL9A2 CRABP1 CSTB CTPS1 CTSZ CXCL1 CXCL2 CXCL3
CXCL5 CXCL6 CXCL8 DDIT4 DDX3Y DIRAS3 DNPEP DNTT DUOX2 DUSP22 DUSP5 E2F2 ECPAS EIF1AY EIF5B ENO2 EOGT EPB42 ERP29 ESR1 F12 FABP1 FBXO11 FECH FERMT1
FGB FKBP9 FLNA FLOT2 FOSL2 FXYD3 FXYD6 GLG1 GOLGA3 GPC4 GPX2 GREB1 GSPT1 HBQ1 HBZ HEBP2 HEPH HERC5 HSP90B1 HSPA13 IFI16 IFI27 IFITM1 IGFBP1 IGFBP2
INTS8 ISG20 ITM2C KCNMB1 KDM3A KLF10 KRT13 KRT20 LAMA3 LAMB3 LAMC2 LAMP1 LCN2 LEFTY1 LPP LRP1 LTBP1 LTBP2 LTBP3 MAFF MAGED2 MAMLD1 MAPK1IP1L MAST4 MDK
MICALL1 MICALL2 MMP1 MMP10 MMP11 MMP12 MMP3 MMP7 MT1M MT1X MX1 MX2 MXRA5 NAPG NBL1 NDRG1 NEFH NELL2 NFIL3 NKX3-1 NRIP3 NT5E NTS ODC1 OLFM4
P4HA1 P4HTM PAK1 PALLD PDK1 PENK PIEZO1 PLTP PNMA8A POP5 PPP1R12A PRAME PROM1 PRR5 PTX3 RABEP2 RAMP1 RARRES1 RARRES2 RBM34 RBM38 RBM6 RCN1 REG1A REG3A
RFNG RHBDF1 RHOB RHOF RIPK2 RNASET2 RSAD2 SATB2 SCUBE2 SELENBP1 SERPINA3 SERPINB1 SERPINB6 SERPINF1 SFRP4 SHISAL1 SIK1 SLC25A37 SLC2A1 SLC30A1 SLC39A4 SLC4A1 SLC5A6 SLC67A1 SLC6A8
SMOX SMTN SNAP25 SPATA20 SPINK1 SPINT2 SPON2 SPP1 SPRR3 SRPX2 SSR4 STEAP1 STK17A STK26 STX18 SULF1 TARBP1 TBX3 TBXA2R TENT5C TESC TFF1 TFF3 TGIF1 TGM2
TMEM255A TNFAIP3 TNS1 TP53 TP53I3 TPM2 TRPM4 TSPAN13 TST TTC3 TXNIP VCL VEGFA VGLL4 WASHC4 WNK1 XAF1 XK XPO7 ZC3H12A ZC3HAV1 ZFP36L2 ZYX

Set: OG-L002
